CPC002 HCC515 24H-sb 431542-10.0
Homo sapiens, Enrichr library LINCS L1000 Chem Pert

Set type: genes differentially expressed after treatment with a drug or compound
Resource: https://clue.io/

Up-regulated or higher (87):
PMAIP1, CBLL1, CEP76, ADD3, HFE, PLA2G2E, PTPRA, TANK, AGO2, ARHGAP19, ESR1, C19orf53, HDAC6, PAX4, GRN, IFT122, COLGALT2, FBXL12, CA4, FOXG1, FLJ42627, EIF3M, RNH1, CDC42EP1, ADH5,
CDKN2D, ABHD2, CD6, CPD, ALDOB, DYNC2LI1, GHR, NKAPD1, NQO2, BIRC2, AQP1, RBM8A, CCL5, PLCE1, RAP1GAP, APC, GTF2H2B, ABCC3, ARHGAP22, BDH2, ERAL1, CD3E, ASRGL1, ABCA4, ADCY2,
NOL3, STIMATE, RASGRF1, GABRR2, CD55, KLHL27, DEFB1, CGREF1, HDGFL3, JPT2, EPB41L3, PLXNA1, AKT1, ECHDC1, HCG4B, CD40, ASPH, DBP, ASMT, ELP4, GADD45B, PLS1, RFX5, ACVR1, FRS2,
IPPK, LAX1, AASS, GTF2H3, CACNA1G, DNAJA2, PSMB8, APC2, CCDC144A, KPNA6, SLC30A10, CETN1

Down-regulated or lower (20):
APOE, ATRAID, CALU, CD36, CFLAR, CHRNA5, CIZ1, CPOX, CTBP2, GABBR1, INHBE, NR2E3, OPLAH, OXA1L, PVR, PXN, PYY, RPA2, TRAM2, ZZEF1
